Gene list: Response Hypoxic Pathway Inhibition GSE120675 1
Species: Homo sapiens
Database: Enrichr library RNAseq Automatic GEO Signatures Human
Study: GSE120675
Set type: genes differentially expressed between conditions of a GEO RNA-seq study

Up-regulated or higher (250):
HK2, ALDOA, HDAC3, RNF122, BHLHE40, GGA2, PTPRB, METTL26, MTFP1, HAGH, LDHA, ARL6, ZNF292, YEATS2, IFT70A, KDM6B, ALDOC, FAM162A, SNTA1, TXNDC17, SEC61G, AK4P1, CELF2, TCAF2, ANG,
NEDD4L, PDXP, GAPDH, EGLN1, BCKDHA, SEMA4B, CA9, PRSS53, PPP1R16A, KDM4C, PPP1R3C, ALDH18A1, BNIP3L, RIMKLA, RORA, PDK3, TFR2, KCTD11, ATG9A, LPIN3, MAMDC4, TLCD3A, MOB3A, SDAD1P1, DIPK2A,
PGAM1, HDHD5, TMEM45A, SLC6A8, RBPJ, PGK1, FOXD1, MAPK7, PLXND1, ZER1, PFKFB3, RELT, CDK18, PAQR7, BOK, LPCAT1, PIK3C3, OXSM, BPNT2, DDIT4, IGFBP3, ISM2, NOL3, CABIN1, PPME1,
CXCL16, SAMTOR, DARS1, FBXO42, KDM4B, IMP3, NDRG1, PLOD1, FAHD1, PLXNB3, MCRIP2, BNIP3, ADORA2B, UAP1L1, ARFGEF3, FGF11, EFNA3, VEGFA, GPI, C1QL1, WDR45B, CSNK1D, KDM3A, VKORC1, MPI,
P4HA2, PLAGL1, STC1, GBE1, SLC27A3, RETREG2, KIAA1191, PFKP, AGPAT5, POFUT4, STC2, TPI1, GYS1, TBC1D9B, ADM, PERM1, ADSS1, MXI1, SLC2A3, GRPEL1, AJM1, ZNF160, HMGCL, PGM1, SAP30,
PKM, CA12, STBD1, ZC3HAV1L, CLK3, SH3BP2, DHX32, MST1R, TENT4A, SMYD2, BHLHE41, CCL28, PIAS2, RALGDS, HILPDA, MALL, MNT, LOXL2, PDE4C, ARL10, ANKRD37, ARLN, P4HA1, WSB1, SLC35E1,
SPAG4, MIF, EGLN3, ARHGAP45, PEX11A, RAB20, CALHM6, PDK1, ANKZF1, ERO1A, ABCB6, RNF187, SFXN3, RCOR2, ALKBH5, PTPRN, CRYBB2P1, PLEKHA8, AK2, RAB11FIP5, RRAGA, APLN, LANCL3, MNMIP1, ACAP1,
RP11-155G14.5, SCAND2P, PPP1R3G, PAM, VLDLR, PFKFB4, PIGA, SLC25A36, RAB40C, LGALS8, NUDT18, ZNF395, PLIN2, WDR54, NUDT22, NADSYN1, PFKL, ZNF654, AK4, ORAI3, RTL8C, IARS2, DUSP3, GPT2, CARHSP1,
GRB10, ITGA5, RIOK3, PRELID2, ENO1, RP11-61L23.2, C8orf58, LOX, DOCK7, LONP1, TNIP1, SMAD9, ZSWIM5, LZTS2, RLF, PPFIA4, CMB9-22P13.1, ENO2, FZD1, LDHAP4, HK1, PPP2R5B, CCNG2, FAM110C, DOK3,
INSIG2, SLC16A3, MAP2K1, PLOD2, ANKRD9, CCSAP, DHRS13, C2orf72, XPNPEP1, GOLGA8A, GLTP, UNC119, ANO7, SLC2A1, PPP1R3E, ARHGEF37, CNOT8, GPR146, CEP250, QSOX1, BAIAP3, NCKIPSD, FER1L4, DDX41, LNPK

Down-regulated or lower (250):
ABCE1, ABCF2, AEN, AHSA1, AIMP2, AL109923.1, AMD1, AMER1, ANAPC13, ASF1A, ATG3, ATR, BAG2, BAZ1A, BCCIP, BCL2, BEND3, BRIX1, BZW2, C1QBP, CABLES1, CACYBP, CAD, CBS, CBX6,
CC2D2A, CCNB1, CCT2, CCT5, CCT6A, CD83, CDC123, CDC25B, CDKN2AIP, CDR2, CEP20, CHAC2, CHCHD10, CHCHD3, CHCHD4, CHN1, CHORDC1, CHRNA5, CISD3, CKS2, CNDP2, CNN3, COA7, CTSC, DBNDD2,
DCAF13, DCTPP1, DDX20, DDX21, DDX27, DKC1, DNAJA1, DNAJC2, DNTTIP2, DOLK, DPH2, DSCC1, DUSP2, EARS2, EEF1E1, EEF2KMT, EIF2B3, EIF3J, EIF4E, ENDOD1, ETF1, FANCE, FARSB, FBXO30, FCMR,
FERMT1, GART, GATAD2A, GDF11, GEMIN5, GFM1, GNL3L, GOT1, GPATCH4, GPD1L, GTF2H2, GTPBP4, GYG1, HEATR1, HECW1, HIF1A, HMGB3, HPDL, HSPA4, HSPA8, HSPH1, HYCC1, IFT57, ILF2, IRS1,
ITGA6, KIAA0040, KIAA0586, LIG3, LIMA1, LRRC8B, LRRC8D, LSG1, LTV1, LYAR, LYSMD2, MAK16, MARS1, MARS2, ME2, MEGF9, METAP1D, METTL8, MIIP, MLKL, MMP15, MPV17L2, MRPL15, MRPL24, MRPL3,
MRPL4, MRPL47, MRPL50, MRTO4, MTFR1, MTPAP, MTRR, NAA15, NAA50, NAE1, NARS2, NCEH1, NDUFAF4, NEU3, NIP7, NOL11, NOL6, NOLC1, NOP16, NOP2, NPM3, NPTX1, NR1D2, NUP35, NUP93,
OAF, ODC1, OGFOD1, OXNAD1, P2RX5, PAK1IP1, PARPBP, PDCD11, PFDN2, PISD, PNO1, PNP, PNPT1, POLR1A, POLR1B, POLR1F, POLR1G, POP1, PPARGC1B, PPRC1, PRMT3, PSAT1, PSMG1, PUM3, QRSL1,
QTRT2, RAB29, RABEPK, RAI14, RANBP1, RCL1, RIOX2, ROR1, RP11-468E2.2, RP11-529K1.3, RPF1, RPP40, RRP12, RRP9, RRS1, RSU1, RUVBL1, RXYLT1, SACS, SAPCD2, SCLY, SDC1, SH2B3, SHISAL1, SHLD2,
SKA2, SLC25A25, SLC27A4, SLC35F2, SLC35G1, SLC43A2, SLC4A7, SLC5A6, SLC6A9, SOCS5, SORD2P, SPRTN, SRP19, SRPRB, SULF2, TAP2, TFB2M, TIMM17A, TMEM126B, TMEM192, TMEM33, TNFRSF10A, TOMM5, TRANK1, TRIM14,
TSEN2, TTF2, TTL, UCK2, UMPS, URB2, UST, UTP15, UTP20, VKORC1L1, WDR12, WDR3, WDR35, WDR43, WDR5B, WDR77, XPO1, XPO4, YARS1, ZMPSTE24, ZNF121, ZNF423, ZNF556, ZNF641, ZWILCH
